Organism: Homo sapiens
Source: Enrichr library LINCS L1000 Chem Pert
Set type: genes differentially expressed after treatment with a drug or compound
Resource: https://clue.io/

Up-regulated or higher (68):
- IL6 (interleukin 6)
- KLF6 (KLF transcription factor 6)
- KLF4 (KLF transcription factor 4)
- RGS2 (regulator of G protein signaling 2)
- BHLHE40 (basic helix-loop-helix family member e40)
- TRA2A (transformer 2 alpha homolog)
- CCL20 (C-C motif chemokine ligand 20)
- SLC39A8 (solute carrier family 39 member 8)
- DUSP1 (dual specificity phosphatase 1)
- HTRA1 (HtrA serine peptidase 1)
- TNC (tenascin C)
- ATF3 (activating transcription factor 3)
- CXCL13 (C-X-C motif chemokine ligand 13)
- FOS (Fos proto-oncogene, AP-1 transcription factor subunit)
- MYC (MYC proto-oncogene, bHLH transcription factor)
- GADD45B (growth arrest and DNA damage inducible beta)
- MYO1B (myosin IB)
- CHN2 (chimerin 2)
- JMJD6 (jumonji domain containing 6, arginine demethylase and lysine hydroxylase)
- RSRP1 (arginine and serine rich protein 1)
- RAMP1 (receptor activity modifying protein 1)
- GEM (GTP binding protein overexpressed in skeletal muscle)
- CADM1 (cell adhesion molecule 1)
- MFAP2 (microfibril associated protein 2)
- EGR1 (early growth response 1)
- CCL18 (C-C motif chemokine ligand 18)
- AREG (amphiregulin)
- CXCL8 (C-X-C motif chemokine ligand 8)
- COL14A1 (collagen type XIV alpha 1 chain)
- DUSP2 (dual specificity phosphatase 2)
- STX1A (syntaxin 1A)
- CXCL3 (C-X-C motif chemokine ligand 3)
- RND3 (Rho family GTPase 3)
- IL1R1 (interleukin 1 receptor type 1)
- WIF1 (Wnt inhibitory factor 1)
- NFKBIA (NFKB inhibitor alpha)
- TIPARP (TCDD inducible poly(ADP-ribose) polymerase)
- XIST (X inactive specific transcript)
- MAN2A1 (mannosidase alpha class 2A member 1)
- PTCH1 (patched 1)
- SELENOP (selenoprotein P)
- KLF10 (KLF transcription factor 10)
- IER3 (immediate early response 3)
- IER5 (immediate early response 5)
- JUNB (JunB proto-oncogene, AP-1 transcription factor subunit)
- AOC1 (amine oxidase copper containing 1)
- MARCHF6 (membrane associated ring-CH-type finger 6)
- PEG3 (paternally expressed 3)
- NFIL3 (nuclear factor, interleukin 3 regulated)
- RGS1 (regulator of G protein signaling 1)
- TNFAIP3 (TNF alpha induced protein 3)
- MCOLN1 (mucolipin TRP cation channel 1)
- ANKRD36B (ankyrin repeat domain 36B)
- CCL4 (C-C motif chemokine ligand 4)
- TPBG (trophoblast glycoprotein)
- RRAGD (Ras related GTP binding D)
- PLEKHA5 (pleckstrin homology domain containing A5)
- PSTPIP2 (proline-serine-threonine phosphatase interacting protein 2)
- NR4A2 (nuclear receptor subfamily 4 group A member 2)
- PTN (pleiotrophin)
- CXCL2 (C-X-C motif chemokine ligand 2)
- NR4A1 (nuclear receptor subfamily 4 group A member 1)
- CD55 (CD55 molecule (Cromer blood group))
- ARMCX1 (armadillo repeat containing X-linked 1)
- CYP26B1 (cytochrome P450 family 26 subfamily B member 1)
- NKX2-2 (NK2 homeobox 2)
- IGHM (immunoglobulin heavy constant mu)
- ZFP36 (ZFP36 zinc finger CCCH-type)

Down-regulated or lower (24):
ABLIM1, AKR1B10, ALDH1A1, ARHGAP29, ATF5, CA12, CBR3, CD24, CDC25A, CDKN2C, CRIP1, DDX3Y, DEFB1, FABP4, HMOX1, LGALS2, NUP62, OAT, PLA2G2A, RPS11, RPS4Y1, SPINT2, TGFBR2, YWHAE

Gene list: LJP005 BT20 3H-LDN-193189-10
